Organism: Homo sapiens
Source: Harmonizome dataset LINCS L1000 CMAP Chemical Perturbation Consensus Signatures
Set type: small molecule perturbation
Association: gene-small molecule associations by differential expression of gene following small molecule perturbation
Measurement: gene expression by L1000 assay

Increased expression (206):
RTL8C, RTL8A, GMPPA, ECHS1, FKBP2, FXR2, ATG101, HSPA1A, EPHX1, PNPLA3, FKBP1A, NAPA, ROGDI, KLHDC3, ALG3, HAX1, UROS, STIP1, YIPF3, FAM50A, FAM3A, BST2, TSEN34, MICU1, VPS52,
VKORC1, IDH3G, ANK1, RNF5, AP2M1, TUBA4A, TNFSF13, CNPY3, NAA10, DNAJB1, NDUFA3, USP5, ERP29, TNNT1, NDUFS7, GAMT, AURKAIP1, PFN1, BRSK2, TECR, FDPS, GDI1, PPP2R5B, UBB, SAC3D1,
TADA3, SH3BGRL3, BTN3A3, RGS7, NDUFS8, SLC10A3, NUCB1, MEA1, PREB, CA11, CHAC1, PIMREG, CXCR2, CPTP, CDKN1C, SLC12A8, BCAP31, MRPL2, ERI3, ATP6AP1, ACOT8, CAPNS1, CDC42EP2, RRAS, NUDCD3,
CDK5, POLR2E, MEST, MTCH1, GNA11, TTR, VNN2, NRGN, PSAT1, SERF2, DRAP1, VNN1, G0S2, OXT, MLF2, PDZD7, ARL6IP4, PDZK1IP1, ARF1, HAGH, RYR1, MSRB1, MIIP, METRN, APLP1,
C11orf68, UQCRC1, ZDHHC7, MUC6, CDIPT, GOT1, DXO, EDF1, SSBP2, CCDC28B, TMEM39B, IRF7, CTNS, TSPAN13, FAM174C, FANCA, NPC1L1, ATP6V0D1, TNNC2, ETFB, JMJD6, TEAD4, CDC42EP1, MYBPC2, NDEL1,
U2AF2, GJB1, TBC1D17, DNAJB2, SCN2B, SPSB3, DRG2, PSPH, SDHAF1, MYL9, FADS3, DCTN1, OTOR, ACTA1, CSF3, TIMM17B, HSD17B8, HECTD3, APOC3, ARPC1B, LAGE3, GET3, TBCC, KPTN, GCDH,
RANGAP1, ACTR1A, KHSRP, TMEM222, RGS3, DDIT4, SEZ6L2, RPS6KB2, AK1, APEH, WBP2, CKM, YWHAE, PPP1R11, INHBE, KATNB1, NHERF2, CLDN16, ARL2, SCG5, ALDH6A1, APOA1, DLGAP5, SIRT2, SSNA1,
ACTN2, PPP1CA, LMAN2, ATP6V0C, LIN37, UROD, DLGAP4, CCDC85B, MRM3, DHPS, TOMM34, KIAA0930, TAX1BP3, BLVRB, CUTA, SSR4, CPNE1, RPS6KA1, DGKZ, FPR1, SPINT1, CAMTA2, CBX7, LGALS14, ACTN4,
SYT5, TLL2, OAZ1, MED8, DNAJC12, BTN3A1

Decreased expression (292):
ZNF43, USP16, RO60, LARP7, USP34, GOLIM4, ZNF107, CA5B, CREBZF, IFT81, TLK1, IFT88, ADNP2, ZNF85, PNN, WEE1, ZNF273, SLC39A6, MAN1A2, RNF138, RFX7, SRI, REV3L, PDS5B, MTF2,
VANGL1, BAZ1A, PSMD12, METTL3, SCAF8, PPP4R3A, TASOR2, ROCK1, ITPR1, PAXBP1, CAPRIN1, PTPN12, AGBL2, POLI, GABPA, NEK11, RPGR, CLPX, TMEM135, ZNF253, CCNT2, ZNF195, MTPAP, KRR1, BRWD1,
ELK4, SCP2, SHLD2, PDE8A, TMX1, RBM25, NSUN6, CCNJ, NKAPD1, ZNF93, EPS8L1, TDRD3, RPS3A, MRPS14, CPLANE1, GCLM, TCERG1, U2SURP, SMARCA5, SRPK2, DYNC2I1, EML4, SPP1, CRYZL1, TSGA10,
CHD7, CCDC170, DDX18, ATRX, TRMT11, YAF2, MATR3, KPNA3, BZW1, RPS6KB1, NPM1, EIF2S1, ZNF117, IFNA10, SF3B1, PAXIP1, MARCHF7, CEP350, ZNF180, NOL9, RAB3GAP2, UBR5, PDCD10, BCLAF1, SNX1,
FOXC1, ANKHD1, CADM1, CAB39L, SREK1, SEC24B, QSER1, PSMC6, VPS13D, ZNF14, RBM26, EGLN3, ASF1A, ID2, IDE, ANKRD12, FAT1, DIDO1, ADNP, COPS2, CARD8, VPS54, SMC6, SYTL2, PTBP3,
REV1, WSB1, PEX1, ZBBX, PSMA4, SON, DNAI4, RBMS2, THUMPD2, DNAAF1, ZNF33B, ZMYM5, GTF3C3, DCTN4, WDR55, IKZF2, IPO7, MCM3AP-AS1, PRKDC, STAM2, CLXN, GPD2, PTEN, REPS1, KHDRBS1,
NAE1, MCM9, FAM184A, SKI, RCN2, TRIM13, UCHL5, SFXN1, DYNC2H1, BMPR1A, LAMA1, SCAF4, CXCR6, ANGPTL4, TASOR, DZIP1, INSL4, ME2, HSPA14, CYB5R4, MYO10, PSMD14, PACRG, EFHC2, NPEPPS,
NPAS3, SPIN2A, FRY, PPP3CA, NRAS, NINL, ZC3H13, NEK3, ADPGK, CD163, GABPB1, ZNF516, ASPH, GNL3, RPS11, NEK4, ZC3H4, MAP3K1, DNA2, CUL5, DIP2C, SRSF6, IPO5, ASPM, GSTA4,
SPA17, ANKRD36, PSMA1, EOGT, RFC3, UTY, LYRM2, ELAVL1, SLC27A2, NNT, ANKRD6, CDC42SE1, CCP110, PI15, OSGIN2, YAP1, ATAD2B, ANKRD49, PSME4, NFX1, NME5, AMD1, DCLRE1C, SRSF10, PEX7,
DDX46, DNAH7, DYNLT1, GM2A, ATP12A, BCKDHB, NIPBL, CUTC, IL2RA, ZNHIT6, APIP, NKTR, FAM13B, SEMA6A, MSH2, RWDD3, CCL14, CACNB2, SPINK5, GCFC2, CNTRL, FUBP1, SLC16A4, LUZP4, OR5I1,
MED4, ARPP19, DPY19L2P2, NMD3, MYCBP2, MYO1B, ACSM5, CEP290, CATSPERB, SLC26A10P, RARS1, TRRAP, BEND5, CES3, SNORA21, DENND1B, TAF1D, ATAD5, TAF9B, SRSF7, WDR73, SNRPD1, TRIM66, HSF2, SUZ12,
FOXN2, TAOK3, N4BP2L2, DNAI7, MLLT10, MAPK10, RALGAPB, ATP2C2, MYO5A, ABCB7, SEC63, KDM3B, TBL1XR1, DDX5, SLC16A6, CBFB, LRRC37A4P

Set: BRD-K84128738
